Organism: Homo sapiens
Source: Enrichr library RNAseq Automatic GEO Signatures Human
Set type: genes differentially expressed between conditions of a GEO RNA-seq study

Up-regulated or higher (250):
PPP1R3A, SPATS2, RHPN2, TPTEP1, RAB5B, CHRM4, CTD-2207O23.3, OGDHL, UTS2R, WBP1L, SMG6, SMTNL2, SVIL, PFKM, CRIP3, POFUT4, PTEN, CPXM1, ZDHHC6, TKTL1, SELENBP1, NCKAP5L, LIN28B, DNAJC9, PITPNC1,
ZNF595, C12orf57, PFKFB3, CCNY, KCNC4, FAM107B, OBSCN, VIM, NCOA4, SRGN, CD79B, RPS2P52, PTGER2, SOX4, HOXC6, DACH1, NT5C2, ILDR2, MFAP4, NES, PRDX3, GHITM, ZBED3, EMD, AKR1C1,
EVI2B, TMBIM6, STMN3, CCDC8, ANKRD22, SLC16A6, ESPNL, NREP, LAMB2, TMEM237, HLA-DPA1, SPINT2, FKBP4, MDK, LPAR3, FADS2, DUXAP9, ZDHHC11, CTBP2, PYROXD2, RAP2A, RASSF2, LGALS3BP, AIF1L, SEC31B,
IGF2BP1, MCMBP, COCH, MBNL2, IRS2, C14orf132, TANC1, FABP3, HCST, ATP1A3, EIF4B, CC2D2A, ACSF2, FAM53B, SGSM2, DERA, PHC1, PRSS57, MSRB3, MARCKSL1, SLC26A8, TMEM63C, JAK3, PABPC1L, SLC16A9,
ZBTB16, NFATC4, MEST, FLNC, VANGL2, CDC42EP4, WASHC2C, ISYNA1, TRIM22, CYGB, HIVEP1, UNC5C, TRIO, SLFN13, CFAP92, DPCD, SCD, PAX8, GJC1, PROSER1, RAB37, DHTKD1, SFMBT1, NARF, MAP1A,
TRIM6, RBBP9, CELSR1, MPO, DDN, ETV6, ERLIN1, KANSL2, NIPA1, SUCNR1, ARK2C, ATP8A2, ELOVL2, ACAP1, TNFRSF13C, P4HA1, KIRREL1, NUDT5, CELSR3, PTK7, RAB34, PDCD4, ALDOC, PAPSS2, HIF1AN,
APBB2, TSPOAP1, TP53INP2, SNAP25, RAB42, FGF9, COL9A3, CPS1, SLC29A2, SOCS2, LHX1, ITPRIPL1, ENO2, HIVEP2, FAM50B, DHX32, IGF1R, CRACR2A, PLEKHA7, MACROH2A2, OTOF, AEBP1, LTK, TEAD3, CYBRD1,
HORMAD1, SPARC, TULP3, TFDP2, MARCHF8, FEZF2, SLC43A2, GBP2, ERC1, FAAH, SREBF1, DTX3, HHEX, PNMA2, WASHC2A, MAP4K4, FKBP11, ZRANB1, EVC2, ADIPOR2, MFAP2, SCD5, DES, MORN4, IGF2BP3,
STAMBPL1, RAC3, ZMIZ1, PIP5K1A, ANKRD33B, PPARGC1A, ZNF608, CDKN1A, AC011043.1, MYF6, WNT10B, WDR86, NLRP2, ADD3, DDAH2, CSPG4P13, SLC7A10, S100A16, BNIP3, CLSTN3, AL589743.1, RIMKLB, GSTT2B, GARRE1, TUBA1A,
ATRN, HLA-DRA, KDM5A, S100A8, SEC23B, CNN3, HMX3, SMARCD1, DYSF, SIRPB2, FLNA, PCNA, OLIG2, S100A10, MEIS1, KMT2D, RBM17, EVPL, LRRC27, EPHA7, USP54, PNRC1, SNX5, DIP2B, SLC28A3

Down-regulated or lower (250):
ABCA3 ABLIM2 AC240274.1 ACACB ADAM22 ADAMTS15 ADCY1 ADGRA2 AFAP1 AFF2 ALS2CL ANK2 ANKRD45 ANPEP AP1S2 APBA1 AR ARHGAP10 ARHGAP26 ARHGEF10 ARPC5 ARSD ASH2L ATP9A BACE1
BARX1 BCL11A BEND4 BEX5 BHLHE22 C1orf115 C1orf21 C8orf33 CA2 CA3 CACNA1E CACNA2D3 CAPN2 CARD9 CAV1 CCDC85A CCND1 CDH2 CDON CDS1 CEACAM6 CLCN4 CLEC2L CLU CNR1
CNTN4 COL6A1 COL9A2 COLGALT2 COPZ2 CPE CPNE3 CTNNA2 CTSF CUX2 CYFIP2 DCAF12L1 DCAF12L2 DCLK2 DEPTOR DMRTA2 DNAJC5B DNASE1L1 DPYD DTNA DUSP10 DUSP9 EFNB1 EIF4E3 ELAPOR2
ELFN2 ENG EPAS1 EPHX2 ERLIN2 EXOC6B EXT1 FAM120C FAM124B FAM135B FAM171A1 FAM219A FBXO4 FGFR1 FHL1 FHL2 FOXD4 FRY GABBR2 GAPDHP75 GLDC GLO1 GLUD2 GPC5 GPC6
GPR27 GPR63 HAND2 HDAC9 HGSNAT HLF HSD11B1 HSPB7 IFITM3 IGSF1 IGSF6 IL12RB2 IL13RA1 INTS10 ITGAL KCNMB1 KCNN2 KCTD8 KIF17 KIFC3 KLHL29 LAP3 LDOC1 LPL LRATD2
LRRC4B LZTS1 MAF ME3 METTL9 MICAL2 MID2 MPP1 MR1 MS4A6A MTMR11 MYO1E NCAM2 NECAB2 NEIL2 NKD1 NKX2-4 NKX6-1 NMNAT2 NPDC1 NPL NSMAF NUAK1 OAS3 OLFML3
ONECUT2 OPLAH OSR2 PABIR1 PABPC1 PARVA PCDHAC2 PCDHB13 PCDHB16 PCDHB2 PCDHB3 PCDHB8 PCNX2 PDE7B PDGFD PERP PHKA1 PIP5K1B PIR PIWIL4 PKIB PLB1 PLPP7 POGLUT2 POP1
POU4F2 PPCS PPT1 PROK2 PTK2 PTPRG PTPRK QSOX1 RASGRF1 RGL1 RNASE2 RNF144A ROBO1 RUBCNL RUNX2 SCFD2 SDK1 SEC16B SEMA4A SEPTIN3 SERPINB2 SETBP1 SEZ6L2 SFRP1 SHE
SHISA3 SHISAL1 SIGLEC12 SIX3 SLAMF8 SLC10A4 SLC22A5 SLC39A14 SLC44A1 SLITRK2 SMYD3 SPATA31C1 SPTB SQLE SRD5A3 ST14 STARD8 STXBP6 STYXL2 SVEP1 TBX3 TCEAL2 TCEAL8 TDRD7 TGFBI
TGM5 TIMP3 TM2D2 TMEM64 TMEM70 TMTC1 TNFSF11 TPBG TPP1 TRAPPC9 TRGC2 TRPC2 TSEN15 TSLIG3A TSPYL5 TUB TWIST1 USH1C VCAN VDAC3 WLS WWC3 WWTR1 ZNF280A ZNF30

Set: Obtained Atcc Dsmz Biorepository GSE130985 1
Study: GSE130985
